THOP1
Homo sapiens, Harmonizome dataset CM4AI KOLF21J CRISPRi Gene Perturbation Atlas

thimet oligopeptidase 1.  (NCBI Entrez Gene Database, 7064)

Set type: gene perturbation
Association: gene-gene perturbation associations by differential expression of gene A following perturbation of gene B
Measurement: gene expression by RNA-seq

Increased expression (246):
MYF6, LCN1, ROBO4, CFAP45, RIPPLY2, ROPN1L, S100A1, NPFFR1, MUC6, APOL6, GSTM5, MS4A12, LRTM3, AIPL1, KRTAP5-11, ANKRD42-DT, OR51M1, NLRP3, SACK1A, PVALEF, TM4SF19, KLRK1, HSD3B2, RNF151, TPH1,
SH2D6, RIMBP2, NDRG1, ATXN7L2, XPNPEP2, SCG2, GPR75, SDR9C7, IL22RA1, DMRTC1B, RTP3, CYP4A22, ERAP2, CCDC87, RNASE7, SOST, OR5A1, IRX5, PASD1, CCDC197, ATOH1, SCNN1G, DIRAS3, MFAP5, GPR22,
C2orf80, FSCN2, PSCA, S100A3, S100A5, ADH1B, NCAN, SPMIP1, FAM240B, VSIR, HAO2, CCER2, GPR33, PNLIPRP2, TMIGD1, ZNF575, TMPRSS7, DUSP29, CFAP97D1, SPMIP9, ETDC, TBC1D3I, CSP2, C1orf232, ACP7,
STPG3, DNAAF6, SPEM2, TMPRSS4, ADRB3, OPN4, PGA5, SLC45A2, TLR7, DMBX1, CXCL16, GOLGA6L4, MAG, TEX101, STARD6, COX8C, ADRB1, ASB4, MYPN, DOK7, LY6K, UGT2B7, SYT15, DLK2, PCDHGC4,
RAB44, ZNF541, CLEC4C, TRIM55, TCF21, EMP1, LMOD3, P2RY11, ANKRD33, ACKR1, ACKR2, ISL1, CARD6, MAEL, HELT, HRCT1, POU3F3, P2RX3, APOC2, PAGE4, CSTA, POF1B, OR5H14, CYP1A1, ERICH6B,
KCNK2, NLRP14, EBF2, GOLGA6B, NIPAL4, RECK, PCDHGB4, IL13RA2, NPHS2, CHRFAM7A, SMYD1, KLK15, FUT6, POU4F1, ZPLD1, MEPE, TTC24, FCER1G, BHLHA15, NXF2, GOLGA8T, NKPD1, ACSM2A, RAB7B, STOML3,
LRRC24, SEZ6L, MAGEC3, NEUROD4, SLX1B, CTRB1, ASTL, FGR, NT5DC4, PGR, GRAP2, C20orf144, PSG8, COL6A5, MOS, TEX35, LY6G6D, RBM12B, B3GNT9, TSHR, UBXN2B, EFHB, PCGF6, PPP1R16B, ZBTB18,
ZFTA, BNIP2, FSD2, ANKRD40, RWDD4, ZNF432, SLC25A43, ABTB1, CRIP1, TBC1D3L, GLB1L, IFNLR1, BRD2, FTO, WDR53, COPS5, ELOVL2, CYB5R1, LIG3, WDR36, TOMM6, ZNRD2, CFAP221, GJB7, DHX8,
TRRAP, TMC5, SHISA2, TRIM27, ZNF185, CCDC122, CDK11B, PIM3, NPIPB11, SCARF2, RIPK2, ZDHHC7, MTERF2, SSH2, PGLS, SOX8, MBD2, CDH4, CENPF, PCYT2, SH2B1, CCT2, ELK1, GLOD4, CEP83,
TRIP12, OCRL, ZNF442, THEM6, MST1, ZBTB16, MROH6, MAPK8IP2, KCNIP3, CMTM2, KMT2C, ATXN7L3B, DRC4, KCNAB2, ZNF561, NOS1AP, DIS3L2, RNF182, TNXB, COBLL1, TRA2A

Decreased expression (128):
- SLA (Src like adaptor)
- CDH15 (cadherin 15)
- HCK (HCK proto-oncogene, Src family tyrosine kinase)
- PRDM6 (PR/SET domain 6)
- ACSBG2 (acyl-CoA synthetase bubblegum family member 2)
- S100Z (S100 calcium binding protein Z)
- RAB27B (RAB27B, member RAS oncogene family)
- PLXDC2 (plexin domain containing 2)
- CTRL (chymotrypsin like)
- POTEJ (POTE ankyrin domain family member J)
- SLC23A3 (solute carrier family 23 member 3)
- GC (GC vitamin D binding protein)
- ABCG8 (ATP binding cassette subfamily G member 8)
- APOBEC3G (apolipoprotein B mRNA editing enzyme catalytic subunit 3G)
- ANKRD63 (ankyrin repeat domain 63)
- TSKS (testis specific serine kinase substrate)
- KCNH4 (potassium voltage-gated channel subfamily H member 4)
- SLC26A5 (solute carrier family 26 member 5)
- C1orf146 (chromosome 1 open reading frame 146)
- PPP2R5B (protein phosphatase 2 regulatory subunit B'beta)
- SERTM1 (serine rich and transmembrane domain containing 1)
- CFAP54 (cilia and flagella associated protein 54)
- CAPN14 (calpain 14)
- SMCO2 (single-pass membrane protein with coiled-coil domains 2)
- EBI3 (Epstein-Barr virus induced 3)
- PCDHA5 (protocadherin alpha 5)
- C1orf87 (chromosome 1 open reading frame 87)
- TMPRSS13 (transmembrane serine protease 13)
- ENTPD3 (ectonucleoside triphosphate diphosphohydrolase 3)
- TMBIM4 (transmembrane BAX inhibitor motif containing 4)
- CFAP47 (cilia and flagella associated protein 47)
- CIMAP1B (ciliary microtubule associated protein 1B)
- SPMIP3 (sperm microtubule inner protein 3)
- SLC49A3 (solute carrier family 49 member 3)
- LIME1 (Lck interacting transmembrane adaptor 1)
- CFAP299 (cilia and flagella associated protein 299)
- CTXN2 (cortexin 2)
- AMH (anti-Mullerian hormone)
- CPHXL2 (cytoplasmic polyadenylated homeobox like 2)
- SPHKAP (SPHK1 interactor, AKAP domain containing)
- IGFBP2 (insulin like growth factor binding protein 2)
- SCN4B (sodium voltage-gated channel beta subunit 4)
- ZC3H7B (zinc finger CCCH-type containing 7B)
- SHD (Src homology 2 domain containing transforming protein D)
- FGF22 (fibroblast growth factor 22)
- ITLN2 (intelectin 2)
- PSMG1 (proteasome assembly chaperone 1)
- NAGA (alpha-N-acetylgalactosaminidase)
- FAM167B (family with sequence similarity 167 member B)
- ATXN7L3 (ataxin 7 like 3)
- DNAJC10 (DnaJ heat shock protein family (Hsp40) member C10)
- ZNF587B (zinc finger protein 587B)
- CAPN13 (calpain 13)
- RBM34 (RNA binding motif protein 34)
- TRAPPC8 (trafficking protein particle complex subunit 8)
- UBXN7 (UBX domain protein 7)
- EEF1AKMT2 (EEF1A lysine methyltransferase 2)
- ZNF565 (zinc finger protein 565)
- PPP1R12A (protein phosphatase 1 regulatory subunit 12A)
- ALS2CL (ALS2 C-terminal like)
- ADGRD1 (adhesion G protein-coupled receptor D1)
- ZNF426 (zinc finger protein 426)
- EHD2 (EH domain containing 2)
- CD58 (CD58 molecule)
- DCBLD1 (discoidin, CUB and LCCL domain containing 1)
- GSTP1 (glutathione S-transferase pi 1)
- RRAGD (Ras related GTP binding D)
- SYNCRIP (synaptotagmin binding cytoplasmic RNA interacting protein)
- ZNF844 (zinc finger protein 844)
- RGPD2 (RANBP2 like and GRIP domain containing 2)
- KANK4 (KN motif and ankyrin repeat domains 4)
- PATL2 (PAT1 homolog 2)
- HCCS (holocytochrome c synthase)
- ERLIN1 (ER lipid raft associated 1)
- IK (IK cytokine)
- RASGRP4 (RAS guanyl releasing protein 4)
- MSRB1 (methionine sulfoxide reductase B1)
- DEK (DEK proto-oncogene)
- DYNLT2 (dynein light chain Tctex-type 2)
- GAA (alpha glucosidase)
- LRP5 (LDL receptor related protein 5)
- ACSBG1 (acyl-CoA synthetase bubblegum family member 1)
- PRR3 (proline rich 3)
- C22orf23 (chromosome 22 open reading frame 23)
- FRS3 (fibroblast growth factor receptor substrate 3)
- PAF1 (PAF1 component of Paf1/RNA polymerase II complex)
- TMEM265 (transmembrane protein 265)
- SH3BGR (SH3 domain binding glutamate rich protein)
- SNX10 (sorting nexin 10)
- CHMP7 (charged multivesicular body protein 7)
- CUTA (cutA divalent cation tolerance homolog)
- FOXI3 (forkhead box I3)
- PRCD (photoreceptor disc component)
- MAST2 (microtubule associated serine/threonine kinase 2)
- MPZ (myelin protein zero)
- ARSA (arylsulfatase A)
- SNIP1 (Smad nuclear interacting protein 1)
- PRR14L (proline rich 14 like)
- CIAO2B (cytosolic iron-sulfur assembly component 2B)
- VDAC1 (voltage dependent anion channel 1)
- UBE2D2 (ubiquitin conjugating enzyme E2 D2)
- KLHL3 (kelch like family member 3)
- LUC7L2 (LUC7 like 2, pre-mRNA splicing factor)
- FOXN2 (forkhead box N2)
- BUB1B (BUB1 mitotic checkpoint serine/threonine kinase B)
- GMCL1 (germ cell-less 1, spermatogenesis associated)
- NUDT12 (nudix hydrolase 12)
- TMEM64 (transmembrane protein 64)
- DCPS (decapping enzyme, scavenger)
- IP6K2 (inositol hexakisphosphate kinase 2)
- CCDC88C (coiled-coil and HOOK domain protein 88C)
- PLCE1 (phospholipase C epsilon 1)
- IGSF10 (immunoglobulin superfamily member 10)
- BEST1 (bestrophin 1)
- TNN (tenascin N)
- FAM114A2 (family with sequence similarity 114 member A2)
- NEGR1 (neuronal growth regulator 1)
- ISCA2 (iron-sulfur cluster assembly 2)
- CHMP5 (charged multivesicular body protein 5)
- GULP1 (GULP PTB domain containing engulfment adaptor 1)
- TMEM240 (transmembrane protein 240)
- NOTCH2NLC (notch 2 N-terminal like C)
- EML1 (EMAP like 1)
- DESI1 (desumoylating isopeptidase 1)
- KXD1 (KxDL motif containing 1)
- ZNF473 (zinc finger protein 473)
- LSM5 (LSM5 homolog, U6 small nuclear RNA and mRNA degradation associated)
- COX7A2 (cytochrome c oxidase subunit 7A2)
